Methylprednisolone
Homo sapiens, Enrichr library LINCS L1000 Chem Pert Consensus Sigs

Set type: genes differentially expressed after treatment with a drug or compound
Resource: https://maayanlab.cloud/sigcom-lincs/#/Download

Up-regulated or higher (248):
ABCA3, ABLIM3, ACADL, ACKR1, ACSL1, ACTG2, ADARB1, ADGRE2, ADH1B, ADIPOQ, ADIPOR2, ADIRF, AGT, AKAP12, ALCAM, ALDH1A1, ALOX5, ANPEP, AOC3, AOX1, APOLD1, AQP3, AREG, ATAD2, BCL6,
BDH1, BIRC3, BST2, C3, C5AR1, CAPN1, CAV1, CAV2, CAVIN2, CBS, CCDC86, CCL18, CCNE2, CD14, CD163, CD36, CEBPB, CEBPD, CFD, CHGB, CHKA, CHN1, CHPT1, CIDEC, CITED2,
COBLL1, CPD, CPM, CRYAB, CRYBG1, CSTA, CXCL13, CYB5A, CYB5R3, CYP4B1, DDIT4, DEPP1, DES, DKK1, DNAJA3, DNAJC15, DNM1L, DTX4, DUSP1, EFEMP1, EHBP1, EPAS1, EPS8, EXOSC4, F13A1,
F3, FADS3, FAM107A, FASN, FBLN1, FEN1, FERMT2, FGFR3, FGG, FHL1, FKBP4, FKBP5, FLRT3, FOXN3, FOXO1, FPR1, FSTL3, FXYD1, GADD45B, GANAB, GCH1, GINS2, GLUL, GPD1L, GPRC5A,
GRB14, GYS1, HACD1, HACD2, HBB, HILPDA, HIPK3, HK1, HSPB7, ID1, IDH2, IL6ST, IMPA2, INPP5A, IRAK3, IRS2, JADE1, JADE2, KCNJ16, KCNK3, KLF9, KRT14, KRT17, KRT5, KRT7,
KYNU, L1CAM, LAMB1, LMO3, LOX, LPL, LTF, MAOA, MAVS, MBD2, MCL1, MFAP5, MIOS, MKNK2, MMP19, MPZL2, MS4A4A, MS4A6A, MSR1, MT1E, MT1M, MT1X, MTUS1, MUC1, MYBL2,
MYLK, MYOT, NAMPT, NEBL, NEDD9, NFIL3, NFKBIA, NNMT, OSBPL11, OSMR, PACSIN2, PDAP1, PDK4, PDLIM1, PER1, PEX11A, PGC, PLA2G4A, PLN, PLXNB2, POLA2, PON3, PPARG, PPL, PPP1R1A,
PPP3CA, PRC1, PRKAG2, PRKCD, PRMT1, PROS1, PSCA, PXN, RASSF4, RGCC, RGS1, RGS2, RPS6KA2, RREB1, RRM2, RXRA, S100A2, S100A8, S100A9, S100P, SAMHD1, SAP30, SCARB2, SCEL, SCNN1A,
SDC4, SEC14L1, SERPINE1, SERPING1, SFTPD, SGK1, SH3TC1, SHC1, SIK1, SLA, SLC11A1, SLC19A2, SLC22A5, SLC31A2, SLC39A14, SLC9D1, SLCO4A1, SLPI, SOD2, SORBS1, SSBP2, STK39, STOM, SYBU, SYNE2,
TAGLN2, TBC1D16, TGFBR2, TGM2, TIMP4, TJP2, TLE2, TLR2, TMEM50B, TMT1A, TNNC1, TNS1, TRAPPC3, TSC22D3, TXNIP, UGP2, USP13, VAMP8, VCAN, VSIG4, WWC1, ZBTB16, ZFP36

Down-regulated or lower (247):
ACAT2, KLK11, AXL, LAMP5, INHBA, RGS4, MMP9, COLEC12, CDH17, TNFRSF21, HTRA1, DOCK10, SYNJ2, BEX1, GABRP, PLEKHA5, SPRY2, AGA, CBR3, COL6A2, CYB5R2, NDE1, SCGB2A2, ARMCX6, NAV3,
ZSCAN31, NUDT11, ELF3, NFAT5, PLK2, RUNX3, TRAF5, PLS3, SCGB1D2, JUN, HES1, IDS, EFHD2, SATB2, TARP, LGALS3BP, CLU, TNFRSF11B, NDP, ID2, FZD10, MFAP2, CLDN10, ALDH2, CXCL8,
PHLDA2, NSG1, MATN2, NTRK2, LCN2, HBEGF, PTPRN2, HMOX1, RAB40B, NCALD, ARL4C, SLC7A11, IER3, KRT23, MSX1, MYB, LIF, PFDN4, PHLDA1, CST1, TMEM63A, SLC12A2, SPINK2, NR1D2, ITM2C,
SPATA20, CRABP1, HLA-DQA1, CEMIP, GPRC5B, SCAF4, DEFB4A, CD44, PLAC8, SCG5, RAP2A, BHLHE40, GOLGA8H, RCN1, CDK17, GCLM, NMI, CCN1, GALNT6, TSPAN5, MYO6, NRIP3, CXCL12, ARMCX1, CNN3,
LYPD1, SERINC5, EGR3, IFI6, MID1, SQSTM1, POLG2, GDF15, SERPINE2, SOX9, TM4SF1, TUBB2A, RPS4Y1, DOK5, FOSL1, ISYNA1, JAG1, DLK1, MDK, VTCN1, AMIGO2, LGALS4, ITPRID2, RFK, NTS,
MMP1, PLA2G4C, CLEC11A, VCAM1, TFF3, QPCT, RAP1GAP, RGS3, ENC1, KCNJ2, KDM5D, ADGRG1, ENPP1, CRABP2, HSPA1A, HNMT, SFRP4, GATA6, TXN, HOXD1, SPP1, COMP, RUBCNL, MAF, DEFB1,
DACT1, PIPOX, IL36G, GPX2, MARCKSL1, IFNAR2, AKR1B10, NDRG4, NR0B1, SELENBP1, HAS2, TMEM158, HEPH, ARMCX2, DUSP4, PTN, SPIN1, CCL2, FMOD, UGT2B15, LCK, CDH11, DLX2, DNAJB14, GSPT2,
CDH2, IFI27, THBS2, STK17A, GSTM3, LBH, DCT, ANKRD11, PROM1, PLXNC1, PTPRD, CX3CR1, ALDH1A2, GEM, CD81, APOBEC3G, ESR1, TRIB2, BGN, SLC25A14, CHAC1, EPHX1, SCGB2A1, CHST1, PLAT,
ECM1, ACKR3, PLAU, PLPP2, SERPINB9, RAP2B, CXCL1, CXCL6, FGF13, OVGP1, CLDN3, IGFBP3, RBP1, BHLHE41, OLFML3, CEACAM5, CTH, SSH1, SPON2, SNX7, LEF1, TCF7, TRPV2, JAM3, IER5,
ATP9A, OLFM4, SMAD3, LY75, GNG12, PCK1, CD200, KRT1, DNAJB6, CLEC2B, ID4, TPBG, DDX10, ZBTB43, UCHL1, CXCL14, AOC1, IKBKE, ATF3, BCL3, ANO1, RUFY3
